BRD-K87737963_CYT387_MDAMB231_3_h_1.11_um
Homo sapiens, Harmonizome dataset LINCS L1000 CMAP Signatures of Differentially Expressed Genes for Small Molecules

Set type: small molecule perturbation
Association: gene-small molecule associations by differential expression of gene following small molecule perturbation
Measurement: gene expression by L1000 assay

Increased expression (32):
KTN1, LMAN1, CLIC3, 1060P11.3, BHLHE40, SLC16A1, S100P, ID1, AZGP1, PPP1R13B, PGC, OBSL1, SERPINB2, CA2, CDKN1A, ARHGEF2, LPL, CD36, STX1A, SCD, GASK1B, HLA-DQA1, IL1B, DDR1, ACSL3,
IL13RA2, FAS, DUSP4, MALL, EREG, IL32, USP6NL

Decreased expression (43):
GADD45B, MAPT, SCN3A, IGFBP4, LCN2, MID1, SGK1, FST, HOXC6, HTATIP2, CALB1, CAPN1, MUC1, RHOBTB3, DPP4, MAP1B, GALNT3, SLCO1B3, E2F2, ENPP2, COL1A1, FOLH1, F2R, OLFM4, EPHA3,
WNT5A, NEFH, TFPI2, SORD, PFKP, CXCL8, SLC27A2, GRIA2, GUCY1B1, ACP3, SLC4A4, ADAMTS1, CXCL1, TCN1, ADD3, SNAP25, RARRES1, CDC25A
